Silenced gene: VCPKMT
Species: Homo sapiens
Database: CM4AI KOLF21J CRISPRi Gene Perturbation Atlas, Harmonizome

Up-regulated genes (193):
MT1M, TBC1D4, EBLN1, ZNF322, TWIST1, FLNB, ZFYVE16, FITM1, CYBB, NR1H4, LRRC36, SH2D1B, NTRK1, CD68, KCNN4, DMBX1, OLIG1, GARIN6, SERPINB2, PABPC1L2B, TCEA3, OR6J1, TMEM270, TMPRSS15, HMGCS2,
NUPR1, RECQL, SPDEF, XCL2, ACOT4, CLEC12A, DEFB131B, OSCP1, GAGE10, OR4D9, NPW, CLEC18B, GPR150, KCNK7, PRB4, KCNA6, GBX2, GAL3ST2, SIK1, ASPHD2, HK3, N4BP2, SLC46A3, SAMD7, DYTN,
ANGPTL5, IL2RA, SLC22A10, PCDHGA4, CAPN7, BCL2A1, HMGB4, SLC38A11, ABCC12, MYOM2, GJA3, DRD3, LGALS12, SLC22A7, OR10A2, PRR4, APOL1, LCN1, PXT1, IRX1, GRIA2, KLF1, MZT2A, TRIM4, CIMAP3,
CYP26B1, ADI1, UTS2, ADAM21, LRRC7, EPHB3, TIMD4, ZNF346, CHID1, BFAR, SLC10A4, IL1RN, ADRA1B, SRR, PNLIPRP1, DIPK1C, ZNF735, LAMB4, TRIM74, KAT6B, PNMA8B, ADGRG7, FRK, C3orf22, KLK7,
PCDHGA2, IDH3B, NEURL4, MEIOSIN, ACTR6, SSTR5, SIGLEC11, GOLGA8M, PUS10, APOBEC3C, FOXO1, HACD3, RHBDL2, NR2F2, LORICRIN, WNT16, AKR7A3, TRIM61, LBHD2, GPRC5D, ITPK1, CXCL9, TUBA4B, MPP4, IL25,
MR1, CD6, OPN5, WFDC11, C8orf89, SPRN, KRTAP5-10, ECM1, TMEM190, CX3CR1, CALML5, TRIM24, PLD2, IL19, U2AF2, HIF1AN, MEPE, RBP4, VASH1, OTOP2, GALNT12, ARR3, CTXND1, OR52N5, PTH1R,
IYD, CD34, CHAT, SCN2B, RALA, PKP1, FOXA1, RBM22, FMO3, CFAP276, WFDC9, PASD1, MOGAT3, TMPPE, KRT80, FBXO41, SLFN12L, TRARG1, OR13G1, SPMIP7, CIMIP6, COX4I2, RAX, NRROS, TAS2R5,
E2F5, GCSAM, GYPB, BTBD19, BCL2L15, OR14K1, ICA1, SQOR, LMOD2, KLF2, SMIM30, SLC34A3, COL19A1, RELT, KNG1, MROH2B, GLT1D1, SLC13A3
